# CPC014 PC3 24H-ct-incb-10.0

Organism: Homo sapiens
Source: Enrichr library LINCS L1000 Chem Pert
Set type: genes differentially expressed after treatment with a drug or compound
Resource: https://clue.io/

Up-regulated or higher (12):
NOS3 SULT1E1 CASKIN2 KDM4A HLA-DRA APMAP CD81 KIF18B ATXN10 TMEM230 ATF1 DCAF11

Down-regulated or lower (2):
- AURKA (aurora kinase A)
- P4HTM (prolyl 4-hydroxylase, transmembrane)
